# Lumateperone (tosylate)_HCT15

Organism: Homo sapiens
Source: Harmonizome dataset Tahoe Therapeutics Tahoe 100M Perturbation Atlas
Set type: drug perturbation
Association: gene-drug perturbation associations by differential expression of gene following drug perturbation
Measurement: gene expression by RNA-seq

Lumateperone (tosylate) perturbation in HCT15 cell line (Tahoe Therapeutics)

Increased expression (100):
HSP90B1 HSPA5 P4HB PRELID2 TXNRD1 EZR INTS6 DSCAM HNRNPH1 MT2A GFPT1 CEMIP2 CALR HNRNPA2B1 OGA SQSTM1 PDIA4 PCM1 RRM2 ZC3HAV1 SEC24D LRRC23 PCBP2 SFPQ SEC31A
HDLBP WSB1 WDPCP APLP2 SLC7A11 HMGB2 FNDC3B PDE4D MORF4L2 UBR4 IFRD1 BTAF1 SMC4 COG6 SON HYOU1 SKP1 DYNC1H1 BCKDHB UBR5 PCNT TOP2A IFIT2 VPS13C DDX5
SRP54 KIAA1217 TRA2B HIVEP2 HOMER1 FHIP1A PER1 GTF2B EIF2AK3 UACA ATF3 GARS1 NASP ASNS YTHDC1 RUNX1 MLLT3 SGMS2 CANX EZH2 MLEC TPI1 TRA2A PIK3C2A HERPUD1
ADD3 EIF5 SUCO IGF2R ZSWIM6 JUN RBM39 SLC10A7 XRN1 WDR26 CHD8 LNPK SEPTIN2 PAXBP1 GOLGB1 DIAPH3 GIGYF2 UBAP2L EIF4H RAB7A ACIN1 TPR UBXN4 IARS1 TMEM263

Decreased expression (100):
NDRG1, FAT1, AHNAK, GAPDH, NFAT5, PATJ, TPM4, RPS6, PKM, EGR1, P4HA1, PABPC1, RPS8, SCD, PHLDA1, TPT1, SERINC5, ERRFI1, PTMA, N4BP2L2, SLC38A2, ITGA2, SLC2A3, RPL34, CCND1,
MED13L, TCF12, ITGB4, BACE2, SERPINB1, RPS2, NF1, PFKFB3, ESYT2, PTPRG, RPL19, SPIDR, IMMP2L, SMARCC1, AGAP1, RPS25, S100A10, KRT18, DCBLD2, CUX1, SLC25A37, RPL5, IGF2BP2, HMGA2, RHOA,
FAF1, PRAG1, WWC2, CADPS, ITPRID2, PALD1, MAGI3, EEF1A1, ITGA3, RPL26, S100A6, AFF1, RPS13, PCDH7, VEGFA, PRRC2C, CDCP1, ENO1, MYO1D, DDX17, GNB1, RPL31, RPL37A, RPL4, LOC112694756,
WWC1, HMGA1, RPS19, RPL37, USP34, RPL30, MSI2, ZCCHC7, RPS3, MTHFD1L, ASPH, ARHGAP5, SNX14, BPTF, SRSF4, ACBD6, MGAT5, RPL32, UBC, LRBA, CDC42BPA, EIF4G1, FLNB, NACA, EIF1
